Organism: Mus musculus (genes given as human orthologs)
Source: Harmonizome dataset RummaGEO Gene Perturbation Signatures
Set type: gene perturbation
Association: gene-gene perturbation associations by differential expression of genes across RNA-seq samples from NCBI GEO
Measurement: gene expression by RNA-seq

Increased expression (191):
ACOX2, ADAM11, ANKRD39, ANO10, AOC2, APEX2, ARHGAP10, ARSG, ASAP2, ATP11A, ATP4A, ATP8B4, BLCAP, C12orf42, C5, C6, C6orf118, CA1, CA14, CA5B, CAPN3, CARMIL1, CBLN3, CCN4, CCNF,
CCNI, CDCP1, CDK6, CDKN1A, CDX4, CELA1, CELSR1, CHRM3, CIB2, CLDN18, CNNM1, CNP, COL4A5, COL5A3, CORIN, CSPG5, CTSF, CYP21A2, CYP2U1, CYP7B1, DMRTA2, DNAJA4, E2F2, E2F3, EIF4G3,
ELFN1, ELOVL3, ENPP3, EPS8L2, EVA1C, EXD1, F2R, FAABTP, FAM222A, FARS2, FAT1, FBXO44, FMN2, FNDC10, FRAT1, FUCA1, GAS7, GFRA1, GLDC, GLO1, GNA14, GPR135, GPR155, GRAMD1B, GREB1,
GRHPR, GRK5, GTSE1, HEBP2, HECTD2, HRK, IL1R1, ITIH3, ITIH5, JADE2, KCTD15, KIFC3, LDHA, LIMCH1, LMO4, LOXL4, LPL, LRPPRC, LRTM1, LSM11, MAB21L3, MAD2L2, MAGEE1, MAP3K15, MEP1B,
MGAT5, MICAL2, MMP9, MOXD1, MPO, MPPED2, MRGPRE, MSX1, MTNR1A, NALF2, NAT10, NCKAP5, NEK2, NID2, NPNT, NT5M, NTRK2, OCIAD2, OLIG1, OR5I1, PARVA, PDE7B, PDGFC, PDSS2, PHOSPHO1,
PITPNM1, PITX3, PNKD, PPARD, PPIL6, PPP1R9A, PRAG1, PROB1, PROSER2, PSMA4, PXMP4, PYROXD2, RARRES1, RASSF3, ROBO1, S1PR2, SAMD1, SCAMP5, SCARA5, SCARB2, SDR9C7, SERPINA12, SGCG, SGCZ, SGK1,
SGPP1, SHFL, SLC11A2, SLC22A15, SLC38A1, SLC39A11, SLC44A3, SLC49A4, SMAGP, SMARCD1, SMO, SMPD2, SOX9, SPEM3, SPON2, SPRING1, SRC, SRCIN1, SRGAP3, STX1B, SUGCT, TAFA5, TC2N, TECPR2, TMC5,
TMEM271, TMIE, TOX2, TPRN, TPST2, TRHDE, TRMT9B, TSHZ2, TSPAN33, TUBA8, WDR91, WIF1, XRRA1, ZBTB7C, ZNF618, ZNF839

Decreased expression (293):
ABCD2, ABHD6, ABI3BP, ACAP1, ACSL3, ACSS2, ADAM22, ADAMTS13, ADGB, ADGRG2, ADRB2, AGGF1, AIF1, ALB, ALDOC, ALPK1, AP1S2, ARAP2, ARHGAP4, ARHGEF39, AS3MT, ATP8A1, BARX1, BHLHE41, BMP10,
BTK, BUB1, C11orf86, C14orf132, C19orf38, C1QA, C1QB, C1QC, C3AR1, CAMKK1, CAPN10, CAPSL, CCBE1, CCL5, CCND2, CD2, CD207, CD34, CD48, CD52, CD53, CD5L, CD7, CD86, CDH19,
CDKL2, CDKN2B, CENPM, CHMP4C, CHRDL1, CLEC4F, CLEC7A, CNTLN, CORO1A, COX7A1, CPAP, CRIP1, CRISP2, CSRP2, CTSS, CTSW, CXCL13, CXCL16, CXCL9, CYBA, CYBB, CYP51A1, CYSTM1, DAB2, DCT,
DIO1, DISP2, DMRT2, DNTT, DOCK10, DOCK11, EIF4E3, ELOVL6, EMP2, ENHO, EPB41L2, EPSTI1, ESR1, FCER1G, FDFT1, FJX1, FKBP5, FLI1, FLRT2, FMN1, FMO1, FMO2, FMO4, FOLR2, FYB1,
GDF2, GMFG, GNA15, GNGT2, GOLM1, GOLM2, GPAT2, GPAT3, GPCPD1, GPRASP3, GPX7, GSG1L, GSTT1, GUCY1B1, GZMB, HCST, HGF, HHIP, HLA-DQA1, HMGCR, HPGD, HPSE, HSPA12A, HSPB1, HTRA4,
HYCC1, ICOS, IDI1, IFI27L2, IFIT2, IGF2BP1, IGSF6, IL10RA, IL10RB, IL15, IL17RB, IL18BP, INSIG1, JAM3, KCNA2, KCNK10, KCTD12, KIAA0319, KIF5C, KLF6, KLHL13, KLRK1, KYAT3, LACC1, LCN8,
LCP2, LDAF1, LEPR, LGALS3, LIPG, LPCAT2, LRAT, LST1, LY86, LY9, LYPD6, LYSMD2, MAF, MAOB, MARCO, MC3R, ME1, ME2, MELK, MGST3, MKI67, MLKL, MME, MROH9, MSMO1,
MTERF2, MYO9A, MYOM2, NADK, NAP1L3, NCEH1, NECTIN3, NENF, NETO1, NLRC5, NMNAT2, NOL3, NPR3, NREP, NRP2, ONECUT2, OR2D2, OXCT1, PAQR9, PCDHGA4, PCP4L1, PCTP, PDK1, PGAP1, PIK3CG,
PILRA, PIMREG, PIP4K2A, PLA2G4A, PLA2R1, PLAC8, PLCE1, PLPP5, PLXNB3, PLXNC1, PMVK, POSTN, PPL, PRODH2, PTGR1, PTPN18, PTPRC, RAB8B, RARB, RASGRP1, RASGRP2, RASSF4, RCAN2, RDH16, RECK,
REEP5, RGS3, RPS13, RUNDC3B, SC5D, SECISBP2L, SELENOP, SEMA6D, SEPTIN6, SERPINE2, SERTM2, SETD4, SH2D4A, SLA, SLC10A2, SLC16A11, SLC16A5, SLC16A7, SLC17A2, SLC1A5, SLC25A27, SMIM1, SMIM22, SMYD1, SOAT1,
SPATA31F1, SPATA6L, SPEF2, SPIC, SPTSSB, SQLE, SSMEM1, ST3GAL6, STAMBPL1, STARD4, STEAP2, SULT1A1, SYNE4, TAFA2, TBX20, TCF21, TIFAB, TIMP3, TIPE3, TLCD1, TLCD2, TLR1, TMCO6, TMEM35A, TMEM45B,
TMPRSS4, TMSB4X, TNFRSF19, TNFRSF21, TNFSF10, TPM2, TTC39A, TXNDC16, TYROBP, UGCG, UNC13B, VCAM1, VPREB3, VSIG4, WFDC1, WFDC2, WLS, ZAP70

Set: GSE70499_4_v_6_bmal1_mouse
wt strain/background c57bl/6 /variation sex female age weeks weight gram cage number liver sample collection time vs ko strain/background c57bl/6 /variation bmal1 sex male age weeks weight gram cage number liver sample collection time (RummaGEO, )
Study: GSE70499
Link: https://rummageo.com/term-search?q=GSE70499
